Gene set: PRT-062070
Species: Homo sapiens
Database: Enrichr library LINCS L1000 Chem Pert Consensus Sigs
Set type: genes differentially expressed after treatment with a drug or compound
Resource: https://maayanlab.cloud/sigcom-lincs/#/Download

Up-regulated or higher (247):
ABCA3 ACAA2 ACAT1 ACAT2 ACOT9 ACSL1 ADH1B ADIPOQ ADIRF AHNAK2 AKAP8 AREG ARHGEF40 ARPC3 ASPN ASS1 ATF1 ATP5MG BGN BMP2 CAMKK2 CAVIN3 CCDC28B CCDC86 CCL20
CCN1 CD163 CD52 CD55 CDK8 CEACAM5 CFD CFTR CHAC1 CHRDL1 CIAPIN1 CKS2 CLEC3B CLIC3 CLIC5 CNIH4 COG2 COL3A1 COMMD8 COMT COPS5 COX7A2 CPB1 CRIM1 CRIP1
CRP CRYAB CUL5 CXCL12 CXCL14 CXCL2 CYB5A CYP1B1 CYP51A1 DCN DDX21 DEGS1 DHCR24 DHCR7 DHX15 DLC1 DNAJA3 DNAJB14 DNAJC12 DUSP7 EFNA1 EIF1AY ELOVL6 EPB41L3 EPB41L4B
EREG ETFA EXT1 F12 FABP1 FABP4 FADS1 FADS2 FAM13A FAM216A FAR2 FCN3 FDFT1 FDPS FLRT3 FRY FUT1 FXYD5 GAP43 GEM GLS GMFG GPSM2 HMGCR HMGCS1
HOPX HSD17B6 HSD17B7 HSPB7 HTATIP2 ICAM2 ID1 IDI1 IER5 IKBKE INSIG1 ITGB2 ITGBL1 KCNE4 KRT14 KRT20 LAMA3 LAMTOR3 LEPR LGALS4 LIMCH1 LMO3 LPL LRP5 LSM5
LSS LUM LYZ MAB21L2 MAP3K7CL MARCO MCTP1 MGLL MOB4 MS4A4A MSMO1 MT1M NAT1 NDUFAF4 NEFM NID1 NNMT NOTCH2 NOTCH2NLA NPY1R OLFM1 P3H2 PANK3 PAPSS2 PDGFC
PELI1 PFDN4 PID1 PIP PLAC8 PLCB3 PLEKHM1 PLS3 PPA2 PPARG PPP1R17 PPP2R1B PRDX2 PRRG1 PSMA4 PTPRE PTS PUDP PYCARD RASGRP2 RBM34 RET RGS16 RGS2 RHOD
RND3 RNF6 RPS6KA1 RTN2 RXRA S100A11 S100A4 S100A8 SAMSN1 SC5D SCD SDHD SEC23A SEC24B SFTPD SH3BGRL3 SKP2 SLC20A1 SLC26A2 SLC26A3 SLC29A2 SLC2A6 SLC30A1 SLC75A1 SNRPG
SPINK1 SPTSSA SQLE SREBF2 SSH3 STAT6 STK26 STRN3 STS TAGLN TCTA TDG TFF3 TGDS TIMM17A TIMM17B TIMM22 TIMM8B TIMP1 TIMP3 TIMP4 TM4SF1 TMEM100 TMEM123 TMEM158
TMEM165 TMEM97 TNFRSF10B TNNC1 TOB1 TRAPPC4 TRIB1 TSC22D3 TSPAN4 TSPO TUBB6 TUBGCP3 TXNDC9 TYROBP VPS4B VSIG4 WASF1 WASHC4 XYLT1 ZFP36L2 ZMIZ1 ZW10

Down-regulated or lower (244):
A2M, ABCG2, ACOT7, ADAM10, ADM, AGPS, AHCYL1, AIM2, AK4, AKAP12, AKAP8L, AKR1B10, AKR7A2, ALCAM, ALDH1A1, ALDH1A2, ALDH1A3, ALDH3A1, ALDH5A1, ALDH6A1, AMDHD2, APOBEC3G, ASRGL1, BAMBI, BBOF1,
BHLHE41, BLNK, BST2, CA2, CADM1, CADPS2, CAMK2N1, CANT1, CANX, CAPN3, CARHSP1, CCL4, CCL5, CCNB1, CCNO, CD200, CD74, CD83, CDK5RAP3, CETN2, CIRBP, CLTA, COG7, COL15A1, COL4A5,
COL4A6, COPS7A, CPE, CREB3L1, CRISP3, CSGALNACT1, CSRP2, CTSH, CXCL10, CXCL11, DCBLD2, DDX60, DEFB1, DENND4C, DHRS2, DHRS3, DIPK1A, DMTF1, DRC9, EIF2S3, EIF4B, ELL2, ENO2, ENPP2, EPHB2,
EPHX1, ESRP1, EYA2, FAM171A1, FCGBP, FGFR3, FOXG1, FOXN3, FZD5, GALC, GALNT12, GANAB, GATM, GDF15, GJA1, GLUL, GMPR, GNA13, GNG7, GPM6B, GPR37, GPRC5B, GRB7, GSN, GSR,
GSTA1, GYPC, GZMA, HERC5, HERC6, HLA-DMB, HLA-DRB1, HMGA1, HOXB7, HSPA2, IFI16, IFI27, IFI35, IFI44, IFI44L, IFI6, IFIH1, IFIT1, IFIT2, IFIT3, IFITM1, IL6ST, INA, INPP5F, IQCK,
IRF7, IRF9, ISG15, ISG20, ITGA6, ITM2C, JAK1, JARID2, JUN, KDM3A, KIF5C, KLK11, KRT5, KYNU, LAMP3, LANCL2, LAP3, LGALS9, LPXN, LTF, MAGEB2, MARCKS, MARCKSL1, MDK, MLPH,
MSMB, MUC16, MUC4, MUC5AC, MX1, MYCL, MYRF, NASP, NCALD, NDRG1, NFIL3, NKX3-1, NLRP2, NPIPB3, NQO1, OAS1, OAS2, OAS3, OASL, OAT, P4HB, PDP1, PEG3, PFKP, PIH1D1,
PLEKHA5, PLEKHS1, PLSCR1, PPP1R13B, PRF1, PRMT1, PRNP, PROM1, PRPF31, PSAP, PUF60, RANBP9, RARRES1, REG1A, REG3A, RFC2, RNF167, RRAGD, RSAD2, RTP4, RUVBL2, S100A7, SAMD9, SAT1, SCGB2A1,
SELL, SERPINB3, SERPINB4, SFRP1, SHTN1, SIDT1, SLC12A2, SLC7A11, SMYD2, SNAP25, SOBP, SOX17, SP100, SPARCL1, SPATS2L, SPOCK1, SPON1, SPTBN1, SQSTM1, SRC, ST6GAL1, STARD3, STAT1, STC1, STEAP1,
TACSTD2, TCN1, TFAP2C, TGFBI, TGFBR2, TMC5, TNFSF10, TPM4, TRIB2, TUBB2A, UBE2H, UBE2J1, UBE2L6, UCHL1, USP18, WFDC2, XAF1, ZBTB38, ZNF395
